Organism: Homo sapiens
Source: Enrichr library Diabetes Perturbations GEO 2022
Set type: genes differentially expressed in disease samples or models against controls
Resource: https://appyters.maayanlab.cloud/#/Gene_Expression_T2D_Signatures

Up-regulated or higher (202):
FRZB EPHA4 GPR148 TMEM130 FAM20A GIMAP1-GIMAP5 CPA4 UPK3A SEC14L3 KIF12 SLC6A4 GIMAP7 F8A3 FAM151A ENHO PLD4 SYT16 PLCH2 TMEFF1 DKK4 HSPB3 TTC36 NHERF4 ADARB2 LY86
AQP1 CD1D VWF CNTNAP4 KY HLA-DRB5 PSG3 ACSM1 GP2 ADGRG4 PWP2 CYP4X1 SEMA3G TREM2 CHAD ATP2B2 MS4A6A ITM2A KRT86 SPN CROCC2 ASPN P2RX2 CRYGD HSPB6
LRRC53 CRYM CD300LB DPEP2 MNDA BUB1B-PAK6 RBP2 PADI3 SYNDIG1L PPP1R14A ITGB7 INHBB PNMA3 HLA-DQB1 GIMAP1 KRTDAP RESP18 KCNQ5 PARVG TUBB4A MIOX MGP SCN4B CD180 ARRDC4
TBC1D3D AQP12B GPR42 P2RY14 P2RY8 KCNF1 PSG8 SERPIND1 SPHKAP NAT8 CD200R1 PTF1A PNLIPRP2 CORO7-PAM16 PYROXD2 CLCNKA CCDC3 SMIM24 AQP12A AFM VWA5B1 LIMS2 CACNG4 CFC1 AMHR2
COL26A1 PHOSPHO1 SEMA5B TMEM52 PDZK1 BARHL1 HTRA1 LDLRAD1 JAML HMGCS2 IRS4 CRH AQP8 PLCB2 FCN3 KRT79 TRIL CEP295NL MS4A4A CORO6 ATP4A EXOC3L2 HIGD1B CHRNA2 SNTG2
GRM3 CLEC10A LSP1 ZNF816-ZNF321P SFTA2 LRRC74A TMEFF2 KLHDC7A P2RY13 NUTM2E CR1 GPR75-ASB3 ATP6V1B1 SPARCL1 GIMAP6 COX4I2 INS-IGF2 GPR34 IQCJ-SCHIP1 HAP1 PSG5 SYN2 ANKRD23 TMIGD3 ANO2
IGF1 RNASE6 GABRD C1QA CRYBA2 LEFTY1 POTEJ HLA-DOA OCA2 TMEM72 CCR8 VN1R2 TRIM50 CCL27 PIK3R6 OR51E1 TH CSF3R HRC RIMBP3B RFX4 ADRA2C CHRNA1 DAO ADORA3
HLA-DMB F13A1 AMN ATP2B3 ADGRG2 PLPPR4 IQSEC3 IRX1 GLP2R ZNF831 PLVAP RBPJL RHBDL1 CSPG4 GPR62 UPB1 HLA-DRB3 EIF4E1B FCGR3A APOC1 ATP1B2 VSIG8 OTOGL OXGR1 KRTAP1-1
PLCE1 MMP28

Down-regulated or lower (221):
ADGRE1, ADGRF1, ADM, AMBN, AQP9, ARRDC3, ASB2, BAALC, BATF3, BCL2A1, BIRC3, BMP3, BPIFA1, C1QL2, C2CD4A, CA8, CASP5, CCL19, CCL2, CCL20, CCL22, CCL28, CCL3, CCL3L3, CCL4,
CCL4L2, CCL8, CD274, CD300E, CD48, CD80, CDH19, CEBPD, CFAP126, CFB, CFHR3, CFP, CLEC4E, CLIC5, CP, CPXM1, CRHR1, CSF1, CSF2, CSF3, CSN3, CXCL1, CXCL10, CXCL2, CXCL3,
CXCL5, CXCL6, CXCL8, DDIT4L, DDX3Y, DEFB4A, DEFB4B, DMBT1, DNTT, EBI3, EIF1AY, ENKUR, ENTHD1, EPS8L3, EREG, FCAMR, FCRLA, FEZ1, FFAR2, FGA, FGB, FGG, G0S2, GBP2, GBP3,
GCNT3, GDNF, GPR141, GPR84, HAS1, HAS2, HAVCR1, HILPDA, HS3ST1, HYAL4, ICAM1, ICAM4, ICAM5, IDO1, IER3, IGFBP1, IL11, IL17C, IL17RB, IL18BP, IL18R1, IL19, IL1A, IL1B, IL1RN,
IL20, IL23A, IL24, IL2RA, IL33, IL36G, IL6, IL7, IL7R, INHBA, INHBE, INSL4, INSM2, KCNA2, KDM5D, KMO, KRT20, KRT40, KRT6B, LBP, LIF, LTB, MAP3K8, MEDAG, MEPE,
MFSD2A, MMP10, MMP12, MMP3, MMP8, MMP9, MOGAT2, MROH5, MT1X, MT2A, NAMPT, NCCRP1, NDP, NETO1, NEURL3, NFKB2, NFKBIA, NFKBIZ, NIPAL4, NLGN4Y, ORM1, OSM, OXTR, PAEP, PAPPA,
PCDH11Y, PDPN, PI3, PLA2G4C, POU2F2, POU5F1, PPBP, PRG4, PTAFR, PTGER2, PTGES, PTGS2, PTX3, RAD21L1, RARRES1, RELB, RHCG, RND1, RPS4Y1, S100A8, S100A9, SAA1, SAA2, SAA2-SAA4, SERPINB3,
SERPINB4, SERPINB7, SLAMF1, SLAMF7, SLC19A3, SLC26A4, SLC30A2, SLC5A5, SLC5A7, SLC6A14, SLC7A11, SNCAIP, SNPH, SOCS1, SOD2, SPRR2A, SPRR2D, SPRR3, TAAR1, TACR1, TEX29, TMEM154, TNC, TNF, TNFAIP3,
TNFRSF11B, TNFRSF18, TNFSF15, TNFSF18, TNIP3, TREM1, TRIM15, TRIM31, TRIM39-RPP21, TRIM67, TSLP, TYRP1, UCN2, UROC1, USP9Y, UTY, VIP, VNN1, ZC3H12A, ZFY, ZG16B

Gene list: GSE131320 EscherichiaColi 24Hr Hs Islet
Study: GSE131320
